Organism: Homo sapiens
Source: Harmonizome dataset Tahoe Therapeutics Tahoe 100M Perturbation Atlas
Set type: drug perturbation
Association: gene-drug perturbation associations by differential expression of gene following drug perturbation
Measurement: gene expression by RNA-seq

Increased expression (100):
- AKAP12 (A-kinase anchoring protein 12)
- PODXL (podocalyxin like)
- TRIO (trio Rho guanine nucleotide exchange factor)
- LOXL2 (lysyl oxidase like 2)
- MYH9 (myosin heavy chain 9)
- FLNA (filamin A)
- SPTBN1 (spectrin beta, non-erythrocytic 1)
- DST (dystonin)
- CDH13 (cadherin 13)
- CENPF (centromere protein F)
- HNRNPA2B1 (heterogeneous nuclear ribonucleoprotein A2/B1)
- PALM2AKAP2 (PALM2 and AKAP2 fusion)
- SPTAN1 (spectrin alpha, non-erythrocytic 1)
- HSP90AB1 (heat shock protein 90 alpha family class B member 1)
- PLEC (plectin)
- MACF1 (microtubule actin crosslinking factor 1)
- ABL2 (ABL proto-oncogene 2, non-receptor tyrosine kinase)
- DCBLD2 (discoidin, CUB and LCCL domain containing 2)
- LAMC1 (laminin subunit gamma 1)
- MAP4K4 (mitogen-activated protein kinase kinase kinase kinase 4)
- APP (amyloid beta precursor protein)
- AHNAK2 (AHNAK nucleoprotein 2)
- FNDC3B (fibronectin type III domain containing 3B)
- ABCA1 (ATP binding cassette subfamily A member 1)
- HDAC9 (histone deacetylase 9)
- CRIM1 (cysteine rich transmembrane BMP regulator 1)
- KCNMA1 (potassium calcium-activated channel subfamily M alpha 1)
- PBX3 (PBX homeobox 3)
- HSP90AA1 (heat shock protein 90 alpha family class A member 1)
- ASPH (aspartate beta-hydroxylase)
- IGFN1 (immunoglobulin like and fibronectin type III domain containing 1)
- GLIS3 (GLIS family zinc finger 3)
- NAV2 (neuron navigator 2)
- TFPI (tissue factor pathway inhibitor)
- LHFPL2 (LHFPL tetraspan subfamily member 2)
- COL5A1 (collagen type V alpha 1 chain)
- MBNL1 (muscleblind like splicing regulator 1)
- VCL (vinculin)
- ANKRD11 (ankyrin repeat domain 11)
- SOX9 (SRY-box transcription factor 9)
- EGFR (epidermal growth factor receptor)
- HIVEP2 (HIVEP zinc finger 2)
- ZSWIM6 (zinc finger SWIM-type containing 6)
- ZMIZ1 (zinc finger MIZ-type containing 1)
- MPRIP (myosin phosphatase Rho interacting protein)
- ANO6 (anoctamin 6)
- L1CAM (L1 cell adhesion molecule)
- COL4A2 (collagen type IV alpha 2 chain)
- ITGA3 (integrin subunit alpha 3)
- TMSB4X (thymosin beta 4 X-linked)
- NAV1 (neuron navigator 1)
- PIEZO1 (piezo type mechanosensitive ion channel component 1 (Er blood group))
- DSPP (dentin sialophosphoprotein)
- IGF2BP2 (insulin like growth factor 2 mRNA binding protein 2)
- TPM3 (tropomyosin 3)
- ACTN4 (actinin alpha 4)
- MSN (moesin)
- PPP1R15A (protein phosphatase 1 regulatory subunit 15A)
- NEK7 (NIMA related kinase 7)
- DIP2C (DIP2 acetate--CoA ligase C (putative))
- FNIP1 (folliculin interacting protein 1)
- SEPTIN9 (septin 9)
- NFE2L1 (NFE2 like bZIP transcription factor 1)
- MCL1 (MCL1 apoptosis regulator, BCL2 family member)
- AGAP1 (ArfGAP with GTPase domain, ankyrin repeat and PH domain 1)
- MB21D2 (Mab-21 domain containing 2)
- GOLGB1 (golgin B1)
- LDHA (lactate dehydrogenase A)
- INTS6 (integrator complex subunit 6)
- RASSF8 (Ras association domain family member 8)
- TOP2A (DNA topoisomerase II alpha)
- FSTL1 (follistatin like 1)
- PDLIM5 (PDZ and LIM domain 5)
- DOCK5 (dedicator of cytokinesis 5)
- FNIP2 (folliculin interacting protein 2)
- FLNB (filamin B)
- HUWE1 (HECT, UBA and WWE domain containing E3 ubiquitin protein ligase 1)
- RNF213 (ring finger protein 213)
- ADAM19 (ADAM metallopeptidase domain 19)
- IQGAP3 (IQ motif containing GTPase activating protein 3)
- STAT1 (signal transducer and activator of transcription 1)
- RNF144A (ring finger protein 144A)
- ZC3H11A (zinc finger CCCH-type containing 11A)
- PPP6R3 (protein phosphatase 6 regulatory subunit 3)
- AHNAK (AHNAK nucleoprotein)
- SQSTM1 (sequestosome 1)
- CEP250 (centrosomal protein 250)
- ZEB1 (zinc finger E-box binding homeobox 1)
- LHFPL6 (LHFPL tetraspan subfamily member 6)
- NUMA1 (nuclear mitotic apparatus protein 1)
- ITGA2 (integrin subunit alpha 2)
- SDK1 (sidekick cell adhesion molecule 1)
- CYTH3 (cytohesin 3)
- NCOR2 (nuclear receptor corepressor 2)
- EZR (ezrin)
- DYNC1H1 (dynein cytoplasmic 1 heavy chain 1)
- DYRK1A (dual specificity tyrosine phosphorylation regulated kinase 1A)
- SMC4 (structural maintenance of chromosomes 4)
- PLXNA2 (plexin A2)
- GBE1 (1,4-alpha-glucan branching enzyme 1)

Decreased expression (100):
- IGFBP3 (insulin like growth factor binding protein 3)
- SPARC (secreted protein acidic and cysteine rich)
- GAPDH (glyceraldehyde-3-phosphate dehydrogenase)
- VIM (vimentin)
- TMSB10 (thymosin beta 10)
- MT2A (metallothionein 2A)
- HLA-B (major histocompatibility complex, class I, B)
- SERPINE1 (serpin family E member 1)
- SUCNR1 (succinate receptor 1)
- CD99 (CD99 molecule (Xg blood group))
- PLAT (plasminogen activator, tissue type)
- DLG1 (discs large MAGUK scaffold protein 1)
- S100A10 (S100 calcium binding protein A10)
- S100A6 (S100 calcium binding protein A6)
- ADAMTS6 (ADAM metallopeptidase with thrombospondin type 1 motif 6)
- PTMA (prothymosin alpha)
- B2M (beta-2-microglobulin)
- COL1A2 (collagen type I alpha 2 chain)
- MX2 (MX dynamin like GTPase 2)
- IFITM1 (interferon induced transmembrane protein 1)
- SLC38A1 (solute carrier family 38 member 1)
- DIRAS3 (DIRAS family GTPase 3)
- FN1 (fibronectin 1)
- ABI3BP (ABI family member 3 binding protein)
- HSP90B1 (heat shock protein 90 beta family member 1)
- SERPINE2 (serpin family E member 2)
- P4HA1 (prolyl 4-hydroxylase subunit alpha 1)
- FTL (ferritin light chain)
- RPS6 (ribosomal protein S6)
- ZBTB20 (zinc finger and BTB domain containing 20)
- TPT1 (tumor protein, translationally-controlled 1)
- DKK1 (dickkopf Wnt signaling pathway inhibitor 1)
- HSPB1 (heat shock protein family B (small) member 1)
- MT1X (metallothionein 1X)
- IFITM3 (interferon induced transmembrane protein 3)
- LMNA (lamin A/C)
- RSAD2 (radical S-adenosyl methionine domain containing 2)
- MARCKS (myristoylated alanine rich protein kinase C substrate)
- EIF1 (eukaryotic translation initiation factor 1)
- PDIA3 (protein disulfide isomerase family A member 3)
- MYADM (myeloid associated differentiation marker)
- P4HB (prolyl 4-hydroxylase subunit beta)
- GNB4 (G protein subunit beta 4)
- LY6E (lymphocyte antigen 6 family member E)
- LOX (lysyl oxidase)
- TPM4 (tropomyosin 4)
- UBC (ubiquitin C)
- RPL28 (ribosomal protein L28)
- ACTG1 (actin gamma 1)
- RPS19 (ribosomal protein S19)
- S100A4 (S100 calcium binding protein A4)
- FTH1 (ferritin heavy chain 1)
- RPL34 (ribosomal protein L34)
- POTEF (POTE ankyrin domain family member F)
- RPL35A (ribosomal protein L35a)
- GNAS (GNAS complex locus)
- KRT81 (keratin 81)
- CALR (calreticulin)
- RPS13 (ribosomal protein S13)
- RPS15 (ribosomal protein S15)
- CKAP4 (cytoskeleton associated protein 4)
- ARL4C (ARF like GTPase 4C)
- LMAN1 (lectin, mannose binding 1)
- TPM1 (tropomyosin 1)
- ACBD3 (acyl-CoA binding domain containing 3)
- WSB1 (WD repeat and SOCS box containing 1)
- PPIB (peptidylprolyl isomerase B)
- CSTB (cystatin B)
- H3-3B (H3.3 histone B)
- VDAC1 (voltage dependent anion channel 1)
- CUX1 (cut like homeobox 1)
- PFN1 (profilin 1)
- RNF168 (ring finger protein 168)
- ZMYND8 (zinc finger MYND-type containing 8)
- HLA-C (major histocompatibility complex, class I, C)
- ISG15 (ISG15 ubiquitin like modifier)
- RTN4 (reticulon 4)
- SRPK2 (SRSF protein kinase 2)
- CHCHD2 (coiled-coil-helix-coiled-coil-helix domain containing 2)
- ASTN2 (astrotactin 2)
- IFI27 (interferon alpha inducible protein 27)
- SH3BP5 (SH3 domain binding protein 5)
- DYNLT1 (dynein light chain Tctex-type 1)
- COL1A1 (collagen type I alpha 1 chain)
- RPLP2 (ribosomal protein lateral stalk subunit P2)
- SCAF11 (SR-related CTD associated factor 11)
- P4HA2 (prolyl 4-hydroxylase subunit alpha 2)
- SCD (stearoyl-CoA desaturase)
- CD81 (CD81 molecule)
- INSIG1 (insulin induced gene 1)
- KPNB1 (karyopherin subunit beta 1)
- RAB1A (RAB1A, member RAS oncogene family)
- WARS1 (tryptophanyl-tRNA synthetase 1)
- PABPC1 (poly(A) binding protein cytoplasmic 1)
- TTC3 (tetratricopeptide repeat domain 3)
- UAP1 (UDP-N-acetylglucosamine pyrophosphorylase 1)
- TXNIP (thioredoxin interacting protein)
- TAPBP (TAP binding protein)
- ANXA2 (annexin A2)
- RPS8 (ribosomal protein S8)

Gene list: Tolcapone_A-172
Tolcapone perturbation in A-172 cell line (Tahoe Therapeutics)
